GLRX
Homo sapiens, Harmonizome dataset CM4AI KOLF21J CRISPRi Gene Perturbation Atlas

glutaredoxin (thioltransferase). This gene encodes a member of the glutaredoxin family. The encoded protein is a cytoplasmic enzyme catalyzing the reversible reduction of glutathione-protein mixed disulfides. This enzyme highly contributes to the antioxidant defense system. It is crucial for several signalling pathways by controlling the S-glutathionylation status of signalling mediators. It is involved in beta-amyloid toxicity and Alzheimer's disease. Multiple alternatively spliced transcript variants encoding the same protein have been identified. [provided by RefSeq, Aug 2011] (NCBI Entrez Gene Database, 2745)

Set type: gene perturbation
Association: gene-gene perturbation associations by differential expression of gene A following perturbation of gene B
Measurement: gene expression by RNA-seq

Increased expression (235):
OR2A25, SLC46A1, OR52A5, PCDHB4, HES7, CASP5, RASSF10, SIRPB1, SLC25A45, SKOR1, MTTP, IZUMO3, LIPH, ARHGDIB, CFHR3, SIX2, TMPRSS11D, COL20A1, CFAP74, SOX5, ZACN, PARP3, SLC26A3, PAX6, PAX5,
KLHL28, COL15A1, BMP3, MYO16, OVCH2, CSNK2A3, TNFSF4, LOC105378220, THEMIS, PRDM1, SPNS2, MGARP, SLC16A6, ADH1A, GABRA1, FCRL5, NRROS, CXCL2, TRPV2, BAAT, RPL3L, USP50, ALDH8A1, CD300LG, LOC122455340,
C2orf72, CLDN14, CCER2, DUSP8, KRT80, SRGN, JADE1, SLC2A7, APOBEC3H, TSPAN1, ACP3, CBLIF, SPATA31G1, TEX53, CPNE8-AS1, C17orf114, C8orf90, LOC124902436, CTXND1, H3C14, UBE2L5, SEPTIN12, ARMCX5-GPRASP2, KHDC1L, SLC9A3,
MIP, PGC, CYP3A4, OR2AT4, LIX1, WNT11, ITK, TEX101, KLHL33, KLRF1, PRRT4, F5, HNF1A, DLK1, GDF6, ARMC12, FGFBP2, OR2D3, IL1R1, RBM46, C1QL2, ACOT1, TECTA, PAGE4, CHRNA1,
SAMD7, OR9Q1, CHIT1, ANKRD62, PTPN22, CALR3, CALML6, PRR35, FGA, AGR2, FZD1, ITGAM, PCDHGB2, ZNF843, MAGEA2B, KCNF1, CYS1, CPSF4L, CYP2C18, BTNL9, IL19, KLHL1, CST5, NXNL1, COL6A5,
OR56A3, TTC16, DNAJB13, GPR62, DAPL1, PLGLB2, THBD, GRAPL, TTC36, UNC5A, FBXO15, CYP2E1, KCNK10, TMEM215, SLC17A1, NPM2, CFI, CFH, KCNA1, PDGFB, ATP10B, SLC7A4, DAW1, IDI2, NLRP14,
AMER3, SLC38A3, SLC25A34, TMEM86B, CLUL1, CCNI2, LPCAT1, H4C1, MAFA, NR5A2, RELB, ARHGAP6, NPTX1, SNX32, ONECUT2, JAZF1, TBC1D12, PTGR1, ITSN1, MMP21, HACE1, SERF2, ADRA2C, NUDT12, IL11,
PRSS53, GJD2, ZC3H11C, PTPRM, KLHL34, RAD21L1, RPL41, TRAPPC2B, DMAC2, NEK4, IER5L, ZPLD1, SLC8A3, RFTN1, SIRT1, PDPN, CDK1, PFKFB3, TMSB15A, TIFA, TNS3, GEN1, ANKRD36C, POLD4, PKN2,
EPN3, ELAC2, TPM3, SOX10, RNF213, ADD2, GTF2A1, RAB5B, LRRTM3, RYR1, STXBP1, SEC14L4, TMEM184C, RNF144A, CHGB, TNRC6A, NLRC5, GLI2, ZFP64, TRPM7, PF4, UNC80, TAMALIN, ZNF830, PACC1,
ZBTB7A, CLASP2, NUP205, RAP2C, MAP3K20, TMTC3, ANKRD16, GRM1, ZNF718, UBXN6

Decreased expression (116):
HSP90AA1, ARID5B, ZNF599, DDX60, MYO18B, RARB, IFI35, MPPED1, SRRM5, ZSCAN31, RBPJL, C20orf203, BCAN, SERPINF1, INPP4B, SUPT6H, KIAA1143, WSCD1, AP4M1, RAD21, IFI6, FOXJ1, GNRH1, CFAP53, MYL5,
ZNF879, ACOT12, ETV2, PFKFB1, FAM181B, ARSI, CNTN6, LTC4S, CFAP45, RUNX3, HSPB6, REC114, PPP2R5B, FOLR1, RPS21-DT, CD19, HCRTR1, TNNI1, CNTNAP4, POU2F3, ANKRD37, ARL11, AZIN2, LGALS14, MFSD6L,
CRHBP, GABRQ, HCLS1, CPO, OPTC, SLA2, C10orf105, PCSK4, LYNX1, RAD51AP2, OR4D1, ROM1, SLC52A1, FLRT1, MAP7D2, XPC, RNF43, EXOSC8, MAST3, TTC14, PSMF1, MASP2, POC1B-DUSP6, TADA2A, EEF1G,
FNDC3A, DYNC1H1, HIPK3, WHAMM, AP4B1, MANBAL, TLE2, DMWD, POLD2, IFI27, BATF3, KIF20A, MOCS3, CD276, MRPL39, RAB3D, MGST1, DUT, KCNJ11, RGS2, FCHO2, SEC11C, SLC7A3, ECE1, TEK,
OLA1, SLC34A2, CMTM1, VSTM4, CCNI, DICER1, VEZF1, MLLT11, ZNF446, C2CD2, NRBP2, NAA35, RPS4X, ID4, DGKA, SH3RF1
